LJP006 PC3 24H-PHA-793887-0.12
Homo sapiens, Enrichr library LINCS L1000 Chem Pert

Set type: genes differentially expressed after treatment with a drug or compound
Resource: https://clue.io/

Up-regulated or higher (50):
ADAMTS5 AKAP12 BBOX1 CCDC92 CCL5 CCL8 CCN1 CDC25B CDC42EP3 CDKN1A CLPTM1 CMAHP EFNB2 FADS3 FZD6 GATA6 GLS H1-2 H2AC6 H2AC8 H2BC12 H2BC12L H2BC21 H2BC5 H3C10
H4C8 HSPA1A IGHM JAG1 KLF4 KRT14 NQO1 OBSL1 PDLIM4 PIK3C2B PRKACB RBP1 S100A7 S100A8 SLC16A3 SPAG4 TCEAL9 THBS1 TMEM176A TMEM176B TPM2 TRD TST TUBB2A VEGFC

Down-regulated or lower (42):
- AQP3 (aquaporin 3 (Gill blood group))
- ASPN (asporin)
- CADM1 (cell adhesion molecule 1)
- CCND2 (cyclin D2)
- CD302 (CD302 molecule)
- CHEK2 (checkpoint kinase 2)
- COL10A1 (collagen type X alpha 1 chain)
- CXCR4 (C-X-C motif chemokine receptor 4)
- CYP4B1 (cytochrome P450 family 4 subfamily B member 1)
- DLK1 (delta like non-canonical Notch ligand 1)
- DMAC2L (distal membrane arm assembly component 2 like)
- ETS2 (ETS proto-oncogene 2, transcription factor)
- FABP7 (fatty acid binding protein 7)
- GNAS (GNAS complex locus)
- GPM6B (glycoprotein M6B)
- GRIA2 (glutamate ionotropic receptor AMPA type subunit 2)
- GRP (gastrin releasing peptide)
- HEY1 (hes related family bHLH transcription factor with YRPW motif 1)
- IGFBP7 (insulin like growth factor binding protein 7)
- IL1RN (interleukin 1 receptor antagonist)
- KANK1 (KN motif and ankyrin repeat domains 1)
- KCNS3 (potassium voltage-gated channel modifier subfamily S member 3)
- KRT13 (keratin 13)
- KRT15 (keratin 15)
- LRRC15 (leucine rich repeat containing 15)
- MAGEA3 (MAGE family member A3)
- MAGEA6 (MAGE family member A6)
- MET (MET proto-oncogene, receptor tyrosine kinase)
- NOP53 (NOP53 ribosome biogenesis factor)
- PLK1 (polo like kinase 1)
- RAB31 (RAB31, member RAS oncogene family)
- RFC2 (replication factor C subunit 2)
- RGCC (regulator of cell cycle)
- RPS25 (ribosomal protein S25)
- SERPINA6 (serpin family A member 6)
- SERPINF1 (serpin family F member 1)
- SPARC (secreted protein acidic and cysteine rich)
- SPRY2 (sprouty RTK signaling antagonist 2)
- SYNCRIP (synaptotagmin binding cytoplasmic RNA interacting protein)
- TF (transferrin)
- TFPI2 (tissue factor pathway inhibitor 2)
- USP6NL (USP6 N-terminal like)
